# BRD-K64800655_PHA-793887_BT20_3_h_3.33_um

Organism: Homo sapiens
Source: Harmonizome dataset LINCS L1000 CMAP Signatures of Differentially Expressed Genes for Small Molecules
Set type: small molecule perturbation
Association: gene-small molecule associations by differential expression of gene following small molecule perturbation
Measurement: gene expression by L1000 assay

Increased expression (39):
SELENOP, UGT2B28, TMEM176B, BCL11A, CTSH, CRIP1, C2CD2L, SATB1, SPINT2, KCNMA1, LIMA1, DKK3, TMEM176A, LY75, CSTA, EDNRA, COXFA4L2, MAP2K5, RNASE4, AEBP1, ALCAM, GCH1, LPAR1, ETS2, GPC3,
ABHD6, 1060P11.3, NDRG1, SELL, CP, CDK6, FOXO4, TXNIP, FGG, CCL21, IFI27, ENO2, HSP90B1, MAOB

Decreased expression (24):
- ALOX5 (arachidonate 5-lipoxygenase)
- AMIGO2 (adhesion molecule with Ig like domain 2)
- ANXA1 (annexin A1)
- AZGP1 (alpha-2-glycoprotein 1, zinc-binding)
- CHAC1 (ChaC glutathione specific gamma-glutamylcyclotransferase 1)
- CITED2 (Cbp/p300 interacting transactivator with ED-rich tail 2)
- CX3CR1 (C-X3-C motif chemokine receptor 1)
- CXCL5 (C-X-C motif chemokine ligand 5)
- EPHX1 (epoxide hydrolase 1)
- FABP4 (fatty acid binding protein 4)
- GDF15 (growth differentiation factor 15)
- IER5 (immediate early response 5)
- IFRD2 (interferon related developmental regulator 2)
- IGL (immunoglobulin lambda locus)
- ITGB1BP1 (integrin subunit beta 1 binding protein 1)
- KLK10 (kallikrein related peptidase 10)
- LCN2 (lipocalin 2)
- LDHB (lactate dehydrogenase B)
- NIBAN1 (niban apoptosis regulator 1)
- NR4A2 (nuclear receptor subfamily 4 group A member 2)
- PLK1 (polo like kinase 1)
- PLK2 (polo like kinase 2)
- SGK1 (serum/glucocorticoid regulated kinase 1)
- SRGN (serglycin)
